# CRCGN017_MCF10A.WT.HP_24H:D08

Organism: Homo sapiens
Source: Harmonizome dataset Carcinogenome Chemical Perturbation Carcinogenicity Signatures
Set type: small molecule perturbation
Association: gene-small molecule perturbation associations by differential expression of gene following small molecule perturbation
Measurement: gene expression by L1000 assay

tretinoin 3.33 um perturbation at 24 h in MCF10A.WT.HP (Carcinogenome)

Increased expression (33):
- HOXA5 (homeobox A5)
- MAMLD1 (mastermind like domain containing 1)
- ST3GAL5 (ST3 beta-galactoside alpha-2,3-sialyltransferase 5)
- TCEA2 (transcription elongation factor A2)
- HBB (hemoglobin subunit beta)
- BAG3 (BAG cochaperone 3)
- FHL2 (four and a half LIM domains 2)
- NOSIP (nitric oxide synthase interacting protein)
- PLS1 (plastin 1)
- HBA1 (hemoglobin subunit alpha 1)
- CASK (calcium/calmodulin dependent serine protein kinase)
- CCDC59 (coiled-coil domain containing 59)
- DHRS2 (dehydrogenase/reductase 2)
- TSPAN6 (tetraspanin 6)
- MICALL1 (MICAL like 1)
- CCL2 (C-C motif chemokine ligand 2)
- ADGRE5 (adhesion G protein-coupled receptor E5)
- NRIP1 (nuclear receptor interacting protein 1)
- PKIG (cAMP-dependent protein kinase inhibitor gamma)
- MCUR1 (mitochondrial calcium uniporter regulator 1)
- HIGD1A (HIG1 hypoxia inducible domain family member 1A)
- DNAJB1 (DnaJ heat shock protein family (Hsp40) member B1)
- TSC22D1 (TSC22 domain family member 1)
- HOXA1 (homeobox A1)
- STAMBP (STAM binding protein)
- PLAT (plasminogen activator, tissue type)
- PLSCR1 (phospholipid scramblase 1)
- NDUFAF4 (NADH:ubiquinone oxidoreductase complex assembly factor 4)
- POLD4 (DNA polymerase delta 4, accessory subunit)
- ITK (IL2 inducible T cell kinase)
- IL1B (interleukin 1 beta)
- PSMD6 (proteasome 26S subunit, non-ATPase 6)
- MPHOSPH6 (M-phase phosphoprotein 6)

Decreased expression (37):
S100A8 NUP85 PCNA YME1L1 LLGL2 CDR2L TMEM94 KCTD2 SLC38A12 CASKIN2 ATG3 FDXR GRB2 GGA3 ABI1 S100A4 SAP30BP BASP1 FAT1 IDH3B CYBC1 MEGF8 TMEM80 PDGFRB COXFA4L2
SUMO4 GPRC5C ALG12 EXPH5 HDAC5 MAVS CTC1 PIK3C2B DEGS1 ELOVL4 NAT9 IDH2
